Dorzolamide (hydrochloride)_NCI-H1792
Homo sapiens, Harmonizome dataset Tahoe Therapeutics Tahoe 100M Perturbation Atlas

Dorzolamide (hydrochloride) perturbation in NCI-H1792 cell line (Tahoe Therapeutics)

Set type: drug perturbation
Association: gene-drug perturbation associations by differential expression of gene following drug perturbation
Measurement: gene expression by RNA-seq

Increased expression (100):
HSP90B1, NAMPT, GOLGA4, RBM39, AKAP12, HSP90AB1, KDM2A, ELL2, RPL4, HSPA5, OGA, FAM13A, HIF1A, CTNND1, UBA6, FHIP1A, AKAP9, SMAD3, PRRC2C, SPAG9, ESYT2, PABPC1, CNOT2, ERO1A, KMT2C,
SBF2, PIK3C2A, KDM3A, PDK3, HSPD1, MYOF, LMAN1, ACBD3, TAF1D, NPM1, RB1CC1, RUNX1, SRP54, FBXL13, BASP1, BIRC3, NGLY1, COG5, USP34, LRRFIP1, ITGB1, GPRC5A, PTPRR, PJA2, NIPBL,
SUCO, ZNF292, ZFC3H1, KIF5B, CALR, BACE2, NRG4, NPC1, POM121, CALU, SEC23A, PPFIBP1, RIOK3, EIF4H, CANX, TNKS, GCC2, POM121C, XPO1, ANXA1, ACTR2, TPR, YME1L1, MON2, USP37,
BZW1, EIF1, UGCG, SLC6A6, SKIC3, RPS2, RAB5A, BIRC6, KLF7, LRRC49, FAM107B, EZR, SLTM, MORF4L2, PARP8, SEC24A, INSIG2, SCFD1, MXI1, SYAP1, RSRC2, CTDSPL2, EMSY, HELZ, RAD21

Decreased expression (100):
FN1, PDE4D, SDK1, HMGA2, ITPR1, CAMK1D, TMSB10, CDH13, NRG1, GLCCI1, AGAP1, DPYD, MAGI2, NHS, MTSS1, IGFBP3, PSD3, FAM20C, MAML3, MSRB3, PITPNC1, LOX, GAPDH, ANTXR2, SIPA1L1,
AADAC, FBN1, PHLDA1, NTN4, EXT1, ZSWIM6, SERPINE2, GLIS3, CDK14, IFI44L, LRMDA, GRB10, MAP4K4, FTL, APBB2, TIMP1, TFPI2, EDIL3, NDRG1, SEPTIN9, WLS, SRGAP1, ANXA10, CLMP, LHFPL2,
IFI6, RASAL2, OXR1, EFCAB13, ZNF804A, ITGB3, INTS6, NAV1, ENO2, EGR1, ITGA2, IL1B, BMPR2, CD55, AKAP13, RAI14, GNB1, DIAPH2, LPP, RPS19, CXCL8, NRP1, ABTB2, DST, GALNT18,
MECOM, VRK2, PRRX1, CUX1, SCD, TGM2, RNF213, RAD51B, TMTC1, ERN1, GREB1L, RPL37A, IMMP2L, GPC6, SEMA3A, TRPS1, GRIK5, VCL, PRKCA, TMEM165, SYT1, DNER, ATXN1, HMGA1, ADAMTS6
